Organism: Homo sapiens
Source: Enrichr library LINCS L1000 Chem Pert
Set type: genes differentially expressed after treatment with a drug or compound
Resource: https://clue.io/

Up-regulated or higher (14):
ACSF2, ATF7IP2, BCLAF1, ITGA10, ITPR2, PLSCR2, PLXDC1, PLXNA1, PVR, RFX1, RIMS2, SLC29A1, SLC30A10, SPINK2

Down-regulated or lower (18):
ATOSB, BTD, CASKIN2, CD47, CHD7, CILP, CLN3, COX7C, DPF2, ERAP1, GNAT1, GNG5, IFT81, KAT8, RRP1B, SHTN1, SMAD3, SNX11

Gene set: CPC015 MCF7 6H-perindopril erbumine-10.0
